# BC-52-WF67_10uM

Organism: Homo sapiens
Source: Harmonizome dataset NIBR DRUG-seq U2OS MoA Box Gene Expression Profiles
Set type: drug perturbation
Association: gene-drug perturbation associations by differential expression of gene following drug perturbation
Measurement: gene expression by RNA-seq

Dose=10uM, Proglumide, CCK2 (CCKB/Gastrin) Antagonists targeting CCKBR (Novartis, 4922)

Increased expression (13):
- RPS28 (ribosomal protein S28)
- RPS16 (ribosomal protein S16)
- RPS18 (ribosomal protein S18)
- SPCS1 (signal peptidase complex subunit 1)
- MYL2 (myosin light chain 2)
- PPIC (peptidylprolyl isomerase C)
- VAPA (VAMP associated protein A)
- NOP53 (NOP53 ribosome biogenesis factor)
- MYL6 (myosin light chain 6)
- SERTAD1 (SERTA domain containing 1)
- ANO3 (anoctamin 3)
- SELENOW (selenoprotein W)
- EEF1D (eukaryotic translation elongation factor 1 delta)

Link: https://pubchem.ncbi.nlm.nih.gov/compound/4922
